Set: Stable Plagl2 Hepatocellular Carcinoma GSE121072 1
Species: Homo sapiens
Database: Enrichr library RNAseq Automatic GEO Signatures Human
Study: GSE121072
Set type: genes differentially expressed between conditions of a GEO RNA-seq study

Up-regulated or higher (250):
PYGB, CNTNAP3, GPRC5B, CAPN5, TRIM31, IGFBP2, ETV5, MAGED1, UBASH3B, ENTPD5, MDK, CTSL, MMP14, IDS, LAMA3, CEMIP, PAG1, P2RX4, SNCG, IGFBPL1, EFNB1, AGR2, COL6A2, AKR1C1, IFFO1,
GSTA1, RNF128, FERMT3, FN1, PTPRH, IFITM10, ICAM1, PJA1, EEPD1, NQO1, PRKCA, CALB2, DHRS3, UGT1A8, SLC44A1, GCNT3, ACSL5, GPX2, ASPH, TXLNGY, HES6, DKK1, EMP1, LAMA4, DCBLD2,
ABCG2, SPANXA1, DHRS9, H2AJ, MUC3A, CYP27A1, PRR15, ZBTB10, DNM1, ST6GAL1, DNAJC22, EDEM1, VSIG1, AL135787.1, KALRN, AR, MSC, STARD8, APOL1, DDX3Y, ITM2A, UGT1A1, RIN2, BAMBI, KDR,
VSIG10L, ATP8B1, LGALS4, MTMR11, KRT8, ADD3, SNTB1, RALGAPA2, VAMP5, SPP1, SLC28A2, TCF7, ETFB, PHLDA1, PLCB1, HGD, MAOA, AKAP12, B3GALT5, NT5E, CP, RPS4Y1, ABHD2, BHMT2, FADS2,
MALL, SRXN1, CAV1, UGDH, TBXAS1, ITGA6, NUPR1, NAV3, SULT1C2, MTSS1, QPRT, SYT13, SPTSSB, CGN, STEAP1, CA12, ABCA1, AKR1C2, RAB15, LYVE1, ATP9B, ST3GAL1, NRP1, ACVR1, MYH10,
DBNDD2, THSD7A, TTC9, DUSP6, FBXO17, ANK3, NAMPT, MYEOV, LMCD1, ST3GAL5, MAN1A1, CYP4F3, UGT1A6, SPATS2L, CLMN, PRKCB, MAGEH1, S100A3, TSPAN5, ERRFI1, SLC9A7, KCNF1, TSPAN7, TM4SF18, PCED1B,
RNF213, VNN1, ALB, FAT1, TRPV2, LRP12, MAGEC2, ANKS4B, LHFPL2, SERPINE2, AMIGO2, VIL1, CEACAM1, LACTB2, CYP24A1, STEAP2, UCHL1, SDSL, PGD, AKR1B10, PECAM1, GLYCTK, POF1B, GPR35, C4BPA,
AC090094.1, UGT1A10, PRSS3, MYO5A, FTL, SPANXA2, TSPAN3, ITIH2, MDFIC, ABCA4, FMO5, PTGR1, CAV2, COL6A3, PROCR, SLC40A1, NRCAM, ALDH1A1, JAG1, ENC1, TES, SPSB2, GJA5, SERPINE1, HMOX1,
RAP1GAP, HMGA2, ID2, BAAT, ATXN1, MMP1, DOCK11, OAS2, IGFBP1, CERS6, DDC, SOX9, KCNE4, HPGD, MBP, CCN4, EPS8, NMB, SLC9A2, MMP7, MLPH, CLIP4, RAB3B, CDHR2, KRT20,
SLC1A7, AC005336.4, CYP4F11, ACSS1, RNF141, FOXA2, DPP4, PLEKHH2, ZFY, MET, USP9Y, TP53I11, ALDH3A1, CPVL, CDH17, PLS1, ATP8B2, HSPA12A, TM4SF19, ABHD12, SERPINA1, EPHX1, CYP2B6, ARL4C, NRXN2

Down-regulated or lower (250):
ABCA3, ADARB1, ADGRG6, AHRR, ALDH1A3, AMOTL1, ANKH, ANKRD33B, ANTXR1, ANXA2R, ANXA3, ANXA6, ANXA8, AQP3, ASS1, AVPI1, AXL, BASP1, BCL6B, BIVM, BST2, C3, CA11, CARD6, CCN1,
CD55, CDA, CDCA7L, CDH13, CDK6, CDYL2, CGAS, CHST10, CKB, CLPTM1L, COBL, COL12A1, COL4A1, COL4A2, COL4A4, COL4A5, COL5A1, COL7A1, COTL1, CPA4, CPLANE1, CPS1, CRIP1, CRYBG2, CSF2RA,
CTSF, DDIT4, DMD, DOCK9, DROSHA, DSEL, DUSP9, DZIP1, EEIG2, EFEMP1, ENO3, ERBB4, FABP3, FAHD2B, FAR1, FARP1, FAT4, FBN2, FNDC3A, FOLR1, FSTL1, GAGE12H, GAL, GJC1, GNB4,
GOLGA8A, GPR161, GPRIN3, GSTM1, GSTP1, H2AC18, HBE1, HHLA1, HK2, HLA-B, HLA-C, HMGCS1, HOXA10, HOXA11, HOXB9, HOXC10, HOXC11, HS6ST2, HS6ST3, ICE1, IFI30, IFITM1, IFITM2, IGFN1, INA,
IPO5, ISL1, ITGA1, ITPR2, KANK1, KIR2DL5A, KLF5, KLHL13, KLHL35, KRT17, KRT7, KRT80, L1CAM, LAMA1, LHX4, LIFR, LRRK1, LY6K, MAGEA1, MAGEB2, MARCHF6, MBNL3, MCAM, MCF2L, MCTP2,
MEST, MITF, MLLT3, MRPS30, MTARC1, MTCO1P12, MTHFD2, MTRR, MUC13, MYCBP2, MYL9, MYO10, NADK2, NALCN, NBPF8, NCR3LG1, NDUFS6, NEGR1, NETO2, NIBAN1, NIPBL, NNT, NPNT, NPR3, NUP155,
OASL, OBSCN, ODF2L, OSBP2, OTULIN, OXCT1, P3H2, P3H3, PAIP1, PAM, PARP6, PARP8, PBX1, PDE2A, PDE3A, PDE4D, PDE8B, PDZD2, PEG10, PGAP4, PHETA2, PLA2G4A, PLAGL1, PLEKHG4, PNPLA4,
PODXL, PODXL2, POLA1, PPL, PRKCZ, PRKX, PRSS21, PSCA, PSIP1, PTGES, PTPRD, PXDN, PYCR1, PYGO1, RAB9A, RASGEF1A, RAVER2, RBMS2, RCN3, REEP1, RIMKLB, RP11-1023L17.1, RP11-382A20.3, RTL6, SCRN1,
SEMA3B, SEPTIN6, SH3GL2, SIK1, SIX2, SKP2, SLC16A6, SLC16A7, SLC25A24, SLC27A2, SLC38A5, SLC39A8, SLC41A3, SLC43A3, SLC7A2, SLITRK5, SLPI, SMOC1, SPART, SPINK5, SSTR1, STAT1, STOM, STS, SYNM,
TAF4B, TANC2, TBL1X, TCAM1P, TENT5A, TFAP2A, TLE4, TLL1, TMPRSS3, TRABD2A, TUBB6, TXNIP, UCP2, UNC13A, UNC13B, VGLL3, VIM, VWA5A, WNT10B, WWC1, XK, YBX3, ZDHHC2, ZNF331, ZNF622
